# CPC005 PC3 24H-ro 90-7501-10.0

Organism: Homo sapiens
Source: Enrichr library LINCS L1000 Chem Pert
Set type: genes differentially expressed after treatment with a drug or compound
Resource: https://clue.io/

Up-regulated or higher (21):
AGO2 BNC2 DSG2 GHRHR HGFAC ITFG2 ITGB3 LAMA2 LAMC3 NCK2 NPBWR2 NR2F6 PMP22 PMPCA PNLIPRP2 PPP2R5D PRKCI RARB SLC5A6 ST3GAL6 VAV3

Down-regulated or lower (21):
ITGB5, SMYD3, ZNF83, CDC42, ASGR2, CUL9, COL8A1, PSMC6, BRCA2, DYRK1B, SNTB2, NUP133, GPR161, OXCT1, SEC61A2, AURKA, TRAPPC6A, ZNF451, PGRMC1, RAB27A, CACNB2
